# Stat5 Breakdown Beta-Adrenergic Responsiveness GSE137678 1

Organism: Mus musculus
Source: Enrichr library RNAseq Automatic GEO Signatures Mouse
Set type: genes differentially expressed between conditions of a GEO RNA-seq study

Up-regulated or higher (250):
Abca2 Abcc4 Abhd17c Acad8 Acadl Akr1b10 Akr1b8 Aldh3a2 Ank2 Ankrd28 Anxa5 Aph1b Aph1c Arap1 Arhgap10 Arhgef3 Atp1a1 Atp5f1b Axin2 BC028528 BC029214 BC106179 Bche Bckdha Bckdhb
Bicd2 C130074G19Rik C1qtnf9 Ca14 Cacna1a Camk2b Capns1 Cat Cbr3 Ccdc3 Ccdc9b Cd59a Cd81 Cdh2 Cdh9 Cdnf Cdon Cds1 Ces1d Cfap54 Cgnl1 Cilk1 Clpb Cmtr1 Col4a5
Coq6 Cox7a1 Crim1 Crybg3 Csrp2 Cx3cl1 Cyp27a1 Dcun1d4 Degs1 Depdc5 Dhrs1 Dhrs3 Dhrs4 Disp1 Dock8 Dpy19l1 Ech1 Ehd3 Eif4a2 Elovl4 Entpd4 Entpd5 Epas1 Epb41l1 Epb41l5
Epn2 Ergic1 Ezh1 F2r Fam20c Farp1 Fbxl2 Fbxo31 Fgf1 Fgfrl1 Fh1 Fndc10 Fzd6 Galm Galnt18 Gid4 Gltp Gm11847 Gm11868 Gm13456 Gm5869 Gna12 Gnao1 Got2 Gsta4
Gstm1 Hadha Hadhb Hk1 Hsd11b1 Ide Idh2 Ifi27 Igfbp5 Ighm Irf2bpl Itgb5 Kcnb1 Kctd12 Kif3a Kifap3 Kifc3 Kng1 Kng2 Lamc3 Lancl3 Ldhd Lgals9 Lgr6 Lmo7
Lmtk2 Lrrc15 Lrrc8b Lyrm9 Man2a2 Maoa Maob Map1b Map3k1 Mblac2 Mccc1 Me2 Me3 Mecr Mipep Mpp7 Mpped2 Mpv17 Mreg mt-Atp6 mt-Cytb mt-Nd2 Mturn Mtx3 Mxi1
Myo5b Nceh1 Ndn Ndufa10 Niban1 Ninl Nipal3 Npr3 Ntn1 Ntng2 Ntrk2 Olig1 Osbpl6 Ovgp1 Pals2 Pank1 Pcca Pccb Pcsk6 Pdia5 Peli2 Phlpp1 Phyh Pid1 Pink1
Pitpnc1 Pitrm1 Pkp2 Plppr4 Pm20d1 Pmpcb Pnkd Pnpt1 Polr3g Popdc2 Prrg3 Ptgds Ptprk Ptpru Qki Rab11fip4 Rap1gap2 Rfc4 Rhoq Rida Rnf128 Rnf150 Rnf152 Rsu1 Ryr2
S100b Samd9l Scnn1a Sec14l4 Sele Aig1 Shtn1 Slc25a42 Slc29a1 Slc41a1 Smyd4 Sord Sox9 Spidr Sptbn1 St6gal1 St6galnac6 Stbd1 Steap3 Suclg1 Suclg2 Svip Synj2 Tanc2 Tesc
Tfrc Thap6 Tln2 Tm6sf1 Tmem184c Tmem38b Tmem45b Tpd52l1 Trim16 Trim2 Trim37 Trim67 Tsku Tspan17 Ube2o Wdr35 Wdr91 Wfs1 Wipf3 Wwc2 Xk Zfp637 Zfp932 Zfp949 Zfp982

Down-regulated or lower (250):
Bhlhb9, Copz1, Me1, Fgd2, Cd302, Rhbdl1, Sra1, Txn1, Gpx8, Klhl2, Kctd15, Tmem94, Mdh1, Usp6nl, Slc25a5, Prps1, Zfp217, Map7, Trabd2b, Sidt2, Ahcyl2, Hexim1, Acacb, Mgst1, Orm1,
Prr5, Pag1, Fads2, Igfbp7, Prkrip1, Ciao2b, Slc39a1, Ebp, Ccno, St3gal6, B3galt2, Thrap3, Atp11a, Ptprf, Gck, Gcat, Met, Lpcat3, Rtn4rl1, Wwtr1, Prrg2, Gulp1, Dnajb9, Retn, Ptges,
Dglucy, C4b, Syt14, Lpp, Echdc1, Npc2, Ca5b, Scn7a, Tmbim4, Clmn, Hoxc8, Slc7a10, Timm22, Tomm6, Abracl, Hpn, Arxes2, Pex16, Sdk2, Pitpnm1, 2010003K11Rik, Serhl, Pck1, Nrip1, Rilpl2,
Chrdl1, Tcn2, Epor, Ghr, Sema3b, Rere, Mpp2, Msrb1, Ddr1, Pmvk, C2, Chst1, Bmpr1a, Lrpap1, Dram1, Hmgcs2, Lgals12, Syt12, Plaat3, Tdrp, Ing2, Pbx2, Anxa8, Ppa1, Serpina3c,
Mst1r, Ccnd2, Lmo1, Pcx, Svep1, Tshr, Ung, Fndc5, Ston1, Cd164, Stat3, Cnpy2, Ipo9, Echdc2, Arpc1b, Etfbkmt, Pgrmc2, Rasa3, Smoc1, Unc119, 9330159F19Rik, Acp5, Katnal2, Lrp3, Ffar2,
Hmgn1, Ppp1r1a, Apoc3, St3gal1, Gpx3, Prkaca, Scn1b, Uap1, Tbc1d13, Stxbp2, Slc25a10, Ssr2, Stat5b, Adcy5, Slc27a1, Klb, Elovl5, Ppp2r5b, Postn, Mr1, Mfng, Mapk8ip1, Lrrn4, Sctr, Nubp2,
Itpka, Sntb1, Dpp9, Trhde, Sowahc, Speg, Cdc25b, Sqle, Il18bp, Pik3r1, Apcdd1, Gsta3, Gnai1, Selenop, Cdc25a, Cfd, C9orf72, Slc43a1, Swi5, Lamb1, Abhd12, Tlcd2, Slc25a1, Sdcbp, Ibtk,
Cfb, Tmem86a, Arln, Chp1, Steap4, Slc9a6, Kdm7a, Rpl18, H3f3b, Serpina3n, Tap2, Slc1a3, Ctsc, Pten, Tenm4, Dmpk, Cuta, Lamtor1, Fads1, Cnr1, Nabp1, Ccdc80, Ptprd, Grina, Ehhadh,
Trf, Acat2, Gyg1, Cd63, Cish, Dusp18, Adipor2, Slc5a6, Tent5a, Bltp3b, Igfbp4, Oaf, Arhgef18, Plscr4, Igf1, Ap4m1, Tst, Aldh1a1, Sav1, Cyp2e1, Sack1a, Mims2, Fhl3, Net1, Cdc42bpg,
Cp, Miga2, Vnn3, Stat5a, Lyz1, Micall1, E2f3, Bnip3, Nxpe5, C3, Pik3cb, Natd1, Ddhd1, Ucp3, Gm2a, Lgals3, Alcam, Acat3, Dennd2d, Paqr6, Rassf8, Fcor, Sdf4, Strip2, Ptpn4

Study: GSE137678
